Gene list: Radotinib_NCI-H1792
Species: Homo sapiens
Database: Harmonizome dataset Tahoe Therapeutics Tahoe 100M Perturbation Atlas
Description: Radotinib perturbation in NCI-H1792 cell line (Tahoe Therapeutics)
Set type: drug perturbation
Association: gene-drug perturbation associations by differential expression of gene following drug perturbation
Measurement: gene expression by RNA-seq

Increased expression (100):
GRB10 HIVEP2 FTH1 NDRG1 ABTB2 VEGFA PCBP2 SDK1 NAV2 MYC ABL2 EEF2 PHLDA1 PKM P4HB CAMK1D EFNA5 SMAD3 AGAP1 MYH9 EGFR TGM2 LOX GFPT2 RUNX1
KDM2A LOXL2 APLP2 IGFBP3 NFATC2 ZSWIM6 GPRC5A EGR1 MAGI2 DTNA BIRC3 TGFB1 AKAP12 SIPA1L1 HNRNPA1 PPP1R15A DIP2C RPL3 NHS POTEF ARIH1 NCOR2 NFKBIA TIMP2 FOS
AKAP13 PARP8 NOTCH2 ANKRD28 PLOD2 BRD2 MBNL1 FOSB ITPR1 SLC7A5 CA12 PDGFA LOC112694756 PALM2AKAP2 MIDEAS AADAC NEDD4L ZNF638 ATXN1 SEPTIN9 ATP2B1 MYO10 PITPNC1 CRIM1 WLS
IRAK2 ZMIZ1 WWTR1 GLS2 TRIO HMGCS1 GALNT18 LAMC1 FN1 HILPDA FAM107B SOX9 MMP2 INTS6 EEF1A1 PLIN2 ATP2B4 LRRFIP1 SHB CD44 MACF1 PDLIM5 JUN NPAS2 SIK3

Decreased expression (100):
- HSPA5 (heat shock protein family A (Hsp70) member 5)
- NAMPT (nicotinamide phosphoribosyltransferase)
- PDE4D (phosphodiesterase 4D)
- TMSB10 (thymosin beta 10)
- HIF1A (hypoxia inducible factor 1 subunit alpha)
- PTMA (prothymosin alpha)
- RBM39 (RNA binding motif protein 39)
- HSP90B1 (heat shock protein 90 beta family member 1)
- PTGS2 (prostaglandin-endoperoxide synthase 2)
- ZMYND8 (zinc finger MYND-type containing 8)
- PSD3 (pleckstrin and Sec7 domain containing 3)
- FTL (ferritin light chain)
- KDM3A (lysine demethylase 3A)
- TFPI (tissue factor pathway inhibitor)
- GOLGA4 (golgin A4)
- IER3 (immediate early response 3)
- CD55 (CD55 molecule (Cromer blood group))
- TPT1 (tumor protein, translationally-controlled 1)
- CANX (calnexin)
- OGA (O-GlcNAcase)
- PTPN12 (protein tyrosine phosphatase non-receptor type 12)
- ARHGAP5 (Rho GTPase activating protein 5)
- CYP1B1 (cytochrome P450 family 1 subfamily B member 1)
- OSMR (oncostatin M receptor)
- DLG1 (discs large MAGUK scaffold protein 1)
- PRELID2 (PRELI domain containing 2)
- CSGALNACT1 (chondroitin sulfate N-acetylgalactosaminyltransferase 1)
- USP34 (ubiquitin specific peptidase 34)
- GCC2 (GRIP and coiled-coil domain containing 2)
- TRPC4AP (transient receptor potential cation channel subfamily C member 4 associated protein)
- LMAN1 (lectin, mannose binding 1)
- FBXL13 (F-box and leucine rich repeat protein 13)
- MBD5 (methyl-CpG binding domain protein 5)
- S100A6 (S100 calcium binding protein A6)
- RICTOR (RPTOR independent companion of MTOR complex 2)
- NPEPPS (aminopeptidase puromycin sensitive)
- AP3B1 (adaptor related protein complex 3 subunit beta 1)
- RAB27B (RAB27B, member RAS oncogene family)
- RBMS3 (RNA binding motif single stranded interacting protein 3)
- RPS24 (ribosomal protein S24)
- EIF1 (eukaryotic translation initiation factor 1)
- COXFA4L3 (cytochrome c oxidase associated subunit FA4L3)
- PID1 (phosphotyrosine interaction domain containing 1)
- MARCHF6 (membrane associated ring-CH-type finger 6)
- PAPPA (pappalysin 1)
- GLCCI1 (glucocorticoid induced 1)
- SEPTIN2 (septin 2)
- MECOM (MDS1 and EVI1 complex locus)
- GAPDH (glyceraldehyde-3-phosphate dehydrogenase)
- ZFAND3 (zinc finger AN1-type containing 3)
- STRN3 (striatin 3)
- NRP1 (neuropilin 1)
- RPS21 (ribosomal protein S21)
- BZW1 (basic leucine zipper and W2 domains 1)
- ZEB2 (zinc finger E-box binding homeobox 2)
- NCOA7 (nuclear receptor coactivator 7)
- WSB1 (WD repeat and SOCS box containing 1)
- GPC6 (glypican 6)
- MIB1 (MIB E3 ubiquitin protein ligase 1)
- CDCP1 (CUB domain containing protein 1)
- H1-0 (H1.0 linker histone)
- ZBTB20 (zinc finger and BTB domain containing 20)
- CXCL8 (C-X-C motif chemokine ligand 8)
- TM4SF1 (transmembrane 4 L six family member 1)
- ARFGEF2 (ARF guanine nucleotide exchange factor 2)
- ETV6 (ETS variant transcription factor 6)
- CDH2 (cadherin 2)
- RPL32 (ribosomal protein L32)
- HDLBP (high density lipoprotein binding protein)
- GARS1 (glycyl-tRNA synthetase 1)
- DPYD (dihydropyrimidine dehydrogenase)
- ABCA1 (ATP binding cassette subfamily A member 1)
- PGK1 (phosphoglycerate kinase 1)
- NPC1 (NPC intracellular cholesterol transporter 1)
- NF1 (neurofibromin 1)
- SLC38A1 (solute carrier family 38 member 1)
- CFDP1 (chromatin remodeling protein CFDP1)
- VIM (vimentin)
- DNAJC1 (DnaJ heat shock protein family (Hsp40) member C1)
- TFPI2 (tissue factor pathway inhibitor 2)
- SBF2 (SET binding factor 2)
- KMT2C (lysine methyltransferase 2C)
- TIMP1 (TIMP metallopeptidase inhibitor 1)
- TMEM263 (transmembrane protein 263)
- PRRC2C (proline rich coiled-coil 2C)
- TXNRD1 (thioredoxin reductase 1)
- KYNU (kynureninase)
- TAF1D (TATA-box binding protein associated factor, RNA polymerase I subunit D)
- NKTR (natural killer cell triggering receptor)
- KPNB1 (karyopherin subunit beta 1)
- PDIA4 (protein disulfide isomerase family A member 4)
- CTNND1 (catenin delta 1)
- ITGA2 (integrin subunit alpha 2)
- MON2 (MON2 regulator of endosome-to-Golgi trafficking)
- RPLP0 (ribosomal protein lateral stalk subunit P0)
- PTP4A2 (protein tyrosine phosphatase 4A2)
- BIRC6 (baculoviral IAP repeat containing 6)
- MKLN1 (muskelin 1)
- ANKRD17 (ankyrin repeat domain 17)
- RPS11 (ribosomal protein S11)
